# MTG1

Organism: Homo sapiens
Source: Harmonizome dataset CM4AI KOLF21J CRISPRi Gene Perturbation Atlas
Set type: gene perturbation
Association: gene-gene perturbation associations by differential expression of gene A following perturbation of gene B
Measurement: gene expression by RNA-seq

mitochondrial ribosome-associated GTPase 1.  (NCBI Entrez Gene Database, 92170)

Increased expression (280):
NAPSA CNTNAP4 SPDYE4 GJA10 GJB4 CSTL1 PAX8 PAX3 PAX7 TYRP1 TLX2 SSTR1 BTK LYPD6B NR1H4 FAM167A CHRND NPM1 OR52H1 CTRL IGFL3 SPAM1 IL22RA1 NANOS3 GYPB
KCNRG MS4A12 NLRP6 RAB7B CLNK RP1 DNAH8 IL37 MMP12 ANGPTL3 ADAM29 CD3D PRSS22 RNASE6 GFI1 TDRD1 ARRDC5 ATOH1 GALR2 TMC2 MAS1 FAM9C FAM9B SGCA ZPLD1
UPK3A LITAFD MCHR1 AVPR1B CLDN14 HBG2 VN1R1 ZG16 ABCC11 MIOX SPMIP7 OR52E4 C3AR1 GBP4 SFTPA2 CIMAP1D OR52P1 MYMK PEAK3 CFAP276 ZNF723 TEKTIP1 CCN5 GASK1B SEPTIN14
IMPG2 SLC22A1 ANXA10 WNT11 POLR2J2 STAR RPS18 CAPN14 ACTL10 GUCA1C KLHL35 TSSK4 CATSPER3 MSX2 CXCL16 CDKN2A CREB3L3 C1QTNF1 C1QTNF9 CFAP45 SLC9A3 SLAMF1 SH3TC1 OVOL3 ZNF575
TMPRSS11F MAB21L2 ANKRD20A1 KLK15 RELN HK3 CTXN2 AICDA DNAJB13 AKR1B10 SIGLEC15 SPHKAP GPR62 CTSF DAPL1 CER1 HRCT1 CTAGE15 F2RL2 TEX11 FIBIN C2CD4B GCOM1 MUCL1 DEFB107B
BTNL8 LMOD3 FATE1 CLEC18C FAM177B CYP26B1 PGR GOLGA8K TMIGD3 SMPD3 NPM2 DMRTB1 GCNT3 C9orf50 CHAT LIMS3 LST1 GOLGA8R ITPKA MST1 PXT1 PATL2 TTC22 PSG6 CSF1R
LGALS14 PTPN20 RASA4 HSPB2 ADCY4 APOB EIF3CL CCDC183 IL27 SYTL5 FKBP1C GH2 BMP8A PCYT2 FTL PIGK RPL10 IFITM1 ATP6V0E1 SNRPD1 LSM4 EIF3K VSNL1 HEXB SAP18
ANKRD39 USP48 TMEM125 FOXJ2 PARP3 ESYT2 TTLL2 RBM28 ZNF766 ZDHHC19 PIGU SLC25A33 RPS27A RPS25 RASD1 KLF7 RPS15A TCTA BCL2 RPLP1 SLC18A2 ZNF704 SNAP29 ADAMTS9 INSL6
PHC2 PANK1 IMPA2 DDX20 MRNIP RPL12 ATP5MG PLCG1 GHDC GABRB2 PITX3 MAP2K2 OR2H2 UCHL1 TELO2 SCLY ZNF10 RPS3A ACTG1 MAD2L2 NDUFB10 OSER1 ARHGEF38 PRDM1 RPL13A
ZC3H18 UBA52 SLC15A1 CUL4A FMR1 RPL10A PELI2 STXBP3 KDM6A N4BP1 GON4L TCAF1 RPL28 RPL18 FTH1 RPS17 EML2 RPS20 RPS10 RPL8 L1CAM RAC1 MOB4 TCERG1 GAL
SH3BGR TUBB2A MRPS33 RPS14 RPL13 XKR4 FAM32A GNA12 DYNLT2B KLHL7 KCNK1 RPS2 WDPCP STMN3 RPL37A L3MBTL3 ACP6 POLRMT DEF6 SNX2 NDUFB2 PPP1R14B ELK3 NUP160 PRICKLE1
RPL41 PPP1R16B ECM2 EPHX1 RPL27A

Decreased expression (152):
SLC12A5, TRABD2A, PRRG3, MMP21, PERP, FBXO4, CSGALNACT1, STX19, SOX7, PHETA2, KCNJ12, C1QL1, ARHGAP30, XKR7, MBLAC1, PRRX1, IL18R1, HRK, DCST1, GUCY2F, FRMPD2, PTPN7, PARP15, DGAT2L6, CDH6,
C1orf53, LINC02798, NECTIN4, ALX3, PNLIPRP2, TMPRSS4, KLB, TMEM40, GPR37L1, OR9H1, PCDHA4, FOXD1, DPF3, FAM3D, PDE6A, TMT1B, ITGB3, SFRP5, IGFBP7, CLEC4C, P2RX3, PKHD1L1, MESP1, ECE2, ADAM7,
CORO1A, TNS2, IGSF23, SPARCL1, PEX19, DNAH14, MED11, PROX1, PEX11G, RDM1, TMEM132B, SRXN1, BIVM, PLXNA4, TXNIP, SRSF2, FGD6, SPDYE17, ACSS1, USP10, SRRT, SORBS3, MTG1, RABGEF1, NOL6,
PKD1L3, PTPN1, WDR76, LEFTY1, SOCS4, ZNF646, KEL, KIAA0319, SPSB4, ARIH1, SORL1, RACGAP1, ZBTB17, ARHGEF9, SEL1L3, RFC2, ACAN, PRRT1, ZSCAN22, GDPD4, SRRM3, LAMA2, SIPA1L1, ATF7IP2, ZNF287,
ATL2, TMED9, PDCD5, RAPGEFL1, SOCS1, TNIP2, BAG4, PTK2, DSCAML1, CNOT10, SLC19A1, THAP11, NCAPD2, MNS1, MINAR1, MARCHF10, PELI3, PGF, CD1D, ICOSLG, UCP2, PCSK5, SIMC1, ZNF280B, WWOX,
TMEM65, NCOA5, TENM3, NHS, INO80, ATRX, ZBTB24, GIPC2, ZNF75A, AGK, PSMD1, SPPL3, LOC102723564, LMBRD2, GAB2, LDLRAD3, GCN1, CDK2AP1, BCL7B, TRA2B, C21orf58, ZNF211, AGPAT5, UNC5B, ZNF583,
SMOC1, CA3
